Organism: Homo sapiens
Source: Enrichr library RNAseq Automatic GEO Signatures Human
Set type: genes differentially expressed between conditions of a GEO RNA-seq study

Up-regulated or higher (250):
AC090094.1 ADAM15 ADAT2 ADGRF1 AKR1C1 AKR1C2 AKR1C3 ALDH1A3 ALPP ANKS6 AP2S1 AQP3 ARHGAP23 ARHGEF37 ASAH1 ASS1 ATIC ATP5F1B ATP5MC1 ATP5ME BBLN BID BMF BMP1 C2CD2
C3 CALR CAPN1 CBR1 CCDC86 CCNB1IP1 CCT7 CDH1 CELSR2 CH507-9B2.3 CHCHD3 CLDN7 COA4 COLGALT1 COX5A COXFA4L3 CSTB CTSC CTSD CTSL CXCL16 CXorf49 CXorf49B CYP4F11 CYP4F3
DDOST DNAJC11 DTX4 EBNA1BP2 ECE2 EIF2D EIF3C EIF4A1 ELF3 EMC3 EMP1 EPRS1 ERMP1 ERP29 F11R FAT2 FAU FEN1 FGFBP1 FTH1 FTL FXYD3 G6PD GALNT5 GANAB
GBP6 GCLC GGCT GJB2 GJB6 GLE1 GLUL GPRC5A GRHL3 GTF3C5 H3P6 HES2 HM13 HR HS3ST1 HSP90AA1 HSP90B1 HSPA1B HSPA5 HSPA6 HSPD1 HSPE1 HTATIP2 HTATSF1 HYOU1
ID1 ID3 IFI30 IGFBP3 IL1RN IL36G IMPDH2 INPP4A ITGB1P1 IVL JTB KARS1 KLF13 KRT13 KRT14 KRT17 KRT4 KRT5 KRT6A KYNU LAMA4 LAS1L LCN2 LDHB LIPH
LOC102724594 LOXL4 LRPAP1 LTA4H LTB4R MALL MAT1A MGST1 MMP28 MRPL11 MRPL30 MRPS17 MTHFD1 MTIF2 MUC20 MYOF NAAA NAXE NDUFAB1 NECTIN4 NEFL NEFM NID2 NOMO3 NOP10
NOP16 NOP56 NOP9 NOTCH3 NQO1 NUDT22 NUP37 OVOL1 PABPC4 PDIA4 PDXK PEDS1 PGBD5 PHB1 PIR PLA2G4B PLAAT3 PLXND1 PPL PPT1 PPT2 PRDX1 PRDX4 PRDX6 PSME1
PTDSS1 PTGES PTPRU PYGL RAB11FIP1 RCC1 RHCG RHOBTB3 RP11-109L13.1 RP11-1223D19.6 RP11-432B6.3 RP11-468E2.1 RPL7 RPN1 RRM2 RTRAF S100A8 S100A9 SAA1 SCARB1 SCPEP1 SEC61B SERINC5 SERPINB1 SERPINB2
SFXN4 SLC17A5 SLC1A3 SLC25A19 SLC27A2 SLC2A3P1 SLC31A1 SLC3A2 SLC7A5 SLPI SMAD6 SORT1 SPRR1B SPRR2A SPRR2D SPRR2E SPRR2F SPTLC1 SRGAP3 SSH3 ST14 STEAP4 TACSTD2 TALDO1 TCEA1P2
THEM6 THOP1 TIMCC TKFC TKT TMEM109 TMPRSS2 TMX2 TOMM5 TRAP1 TRIM16 TRIM16L TRMT1 TTC9 TUBA5P TXN TXNDC5 TXNRD1 UGT1A6 UNC5B VAMP8 VGLL1 XPO5 ZNF488 ZNG1A

Down-regulated or lower (250):
ABCC9 ABL2 ABTB2 ACHE ADAMTS6 ADM AEBP1 ALOXE3 AMOTL2 ANGPTL4 ANKLE2 ANXA8 AOX1 ARL4A ARRDC3 ARRDC4 ATF2 ATF3 BCL3 BHLHE40 BHLHE41 BIRC2 BIRC3 BMI1 BMP2
BRD4 BTG1 BZW1 C1GALT1 CCL5 CCNL1 CCT6A3P CD163L1 CD69 CD83 CDC14A CDC42EP3 CDK17 CDKN2B CHGB CHIC2 CHST2 CITED2 CITED4 CLK4 COL11A2 COL5A3 CPAMD8 CREB5 CRY1
CSF1 CSF2 CSRNP1 CXCL2 CXCL3 CXCL8 CYLD CYP1A1 DBP DEAF1 DNAJC25-GNG10 DUSP6 DUSP8 ECT2 EDN1 EFNA1 EGLN1 EGR1 ELL2 ETS1 FAM24B FAT3 FEM1C FGFR1 FILIP1L
FLNC FMNL3 FOS FRMD6 FSTL3 G0S2 GABARAPL1 GADD45A GADD45B GATA3 GATA6 GBP3 GMFB GNA13 GORAB GPR176 H1-0 H1-12P H1-2 H2AC6 H2BC12 H2BC18 H2BC21 H2BC4 H2BC5
H2BC6 H2BC7 H2BC8 H3C14 H3C15 H3C4 H4C14 H4C8 HCFC2 HES1 ICAM1 IFIT1 IFIT2 IFNB1 IGFBP7 IL1A IL32 IL6 IRF5 IRF9 ITGA5 JUN KLF10 KLF4 KLF5
KLF6 LNX1 LTB LYSMD3 MAFF MARCKS MAT2A MB21D2 MMP19 MSANTD3 MX1 N4BP3 NBR1 NDFIP2 NEDD4 NEDD4L NFATC2 NFKB1 NFKB2 NFKBIA NFKBIE NFKBIZ NGFR NOCT NPTX1
NR1D1 NR1D2 NUAK2 OXTR PARD6B PDE10A PDGFB PDLIM2 PER1 PER2 PHLDA1 PIK3CD PIM1 PIM3 PLK2 PMAIP1 PPP1R15A PPP1R3B PPP4R4 PRDM8 PTBP2 PTGER4 PTX3 QKI RAB24
RAB8B RAPH1 RASSF8 RELB RFFL RND3 RNF11 RP1-34B20.21 RP5-1021I20.4 RSRC2 SAMD4A SCG2 SDCBP SERPINA1 SERPINE1 SIX4 SKA2 SLC12A4 SLC12A7 SLC25A25 SLC2A6 SLC31A2 SLC9A1 SMURF2 SNAI2
SOCS2 SP100 SPRY2 SRSF3 STAT5A STXBP6 SYNPO TAF1D TBL1XR1 TBX3 TEF TGFBR2 TIPARP TMEM200A TMEM265 TMEM80 TNF TNFAIP2 TNFAIP3 TNFRSF9 TNFSF18 TRA2B TRAF1 TSC22D1 TSC22D2
TXNIP TYW5 UBE2D3 UGCG UNC13A USP43 VEGFC VEZF1 VIM WTAP ZBTB10 ZEB2 ZFP30 ZNF222 ZNF283 ZNF45 ZNF540 ZNF569 ZNF570 ZNF582 ZNF583 ZNF608 ZNF620 ZNF844 ZXDB

Gene set: 5637 Mat1A Plamid Transfection GSE133123 1
Study: GSE133123
